ORAI1
Homo sapiens, Harmonizome dataset LINCS L1000 CMAP CRISPR Knockout Consensus Signatures

ORAI calcium release-activated calcium modulator 1. The protein encoded by this gene is a membrane calcium channel subunit that is activated by the calcium sensor STIM1 when calcium stores are depleted. This type of channel is the primary way for calcium influx into T-cells. Defects in this gene are a cause of immune dysfunction with T-cell inactivation due to calcium entry defect type 1 (IDTICED1). [provided by RefSeq, Sep 2011] (NCBI Entrez Gene Database, 84876)

Link: https://ncbi.nlm.nih.gov/gene/84876
Set type: gene perturbation
Association: gene-gene associations by differential expression of gene A following perturbation of gene B
Measurement: gene expression by L1000 assay

Increased expression (250):
COQ8A, PLK1, LSM5, DPYSL3, MBOAT7, CD200, MYO5C, HS2ST1, GLB1L2, SIRT3, ID1, DDR2, IDH2, RAB25, STAT3, PXMP2, IMPA2, EIF5A, CEACAM5, PLEKHJ1, INSR, HELLS, BSPRY, CRLF1, GUCY2C,
SCNN1A, NRGN, POLR2I, ALCAM, PODXL, MYBL2, UBE2S, HACD2, LMO2, CARHSP1, LMNB2, TSEN34, FKBP5, SNRPE, STK39, DHCR24, USP13, KIF20A, NETO2, NUSAP1, PSMC3, S100A7, LAMP5, KIF14, MZT2A,
SDC1, ACAT2, DCXR, FASN, MT1H, EPCAM, SPARC, RCN2, NNMT, METRN, ADGRG6, BPIFA1, GLUL, HNRNPA3, DHCR7, TFPI, ASF1B, CEP55, GRHPR, SET, TFDP1, U2AF1, PEBP1, MYB, TIMM13,
MKI67, SHMT1, HMGB3, MTHFD1, COL10A1, SPRR3, ANXA6, RUVBL1, DNAJA3, MPZL1, LGALS13, ENO1, CKS2, CDC20, ERGIC3, MYH11, TESC, DPYSL2, OIP5, AGPAT5, NFIB, IARS2, PLPP2, P4HB, GMDS,
SMCO4, PLN, CPNE1, CRK, EIF2S3, CNN2, MCM4, DDHD2, SFPQ, C4BPA, AHCY, EEF1D, DLK1, ARHGEF4, RPS17, LMNB1, CIAO3, MALL, GFUS, DRAM1, KBTBD11, PAQR4, DHFR, PXDN, SPC25,
HOPX, NDC80, FERMT1, SPP1, CHPT1, LIG1, DIRAS3, MCM2, RRAS2, ALDOA, PRPF31, CD93, DEPDC1, MT1HL1, SLC37A4, RRM1, EZR, SERBP1, CASP2, GTSE1, SCD, HNRNPL, DHRS3, ILK, ICMT,
FBL, ERG28, RNF130, NMU, MRPL23, GNAI2, ADISSP, TWF2, SLC25A6, UNG, PDIA3, ODAM, DDAH1, CBFB, COQ2, FSTL1, GAMT, NDRG2, CENPF, ALPL, BLTP2, BARD1, AKR7A3, ACSL5, SPINK5,
MRPL12, CA2, ECHDC3, PMCH, PIMREG, ARID4A, NPDC1, TYMS, PLPBP, NKX2-1, GPSM2, NDUFC1, SRM, KIF11, PRPS2, SEC11A, UBE2E3, WNT4, POLR2L, RAB4A, LCP1, CDH3, HRAS, STEAP3, PARP1,
PLIN3, QRSL1, SNRPA, IFITM2, AURKB, WIF1, PRMT1, TMEM70, CYP26A1, RMI1, LSM7, ERBB3, STMN1, ESD, HSPA8, PCLAF, TTC39A, FANCA, POLE2, SLC5A6, MTARC1, PRR7, LMO3, SLIRP, OAZ1,
SLC35A5, CDCA3, SERPINF2, ASCL1, NCAPG2, SFTPA2, CDH2, CDT1, ACTA2, PPP1CB, ITGB1BP1, TFCP2L1, EPHB2, SERPINA3, SETD3, CA9, PTPRE, AXL, SLC17A3, SEC61A1, IVD, THEM6, PUF60, E2F8, ANP32A

Decreased expression (249):
SSBP2, IFI44L, CXCL8, ATF3, CCL20, ASNS, AKR1C3, IFI27, MX1, S100P, IFIT1, ROBO1, TUBB2A, IFI44, GPNMB, PEG10, COL4A5, FIS1, AKR1C2, ARHGEF3, ABCG2, CYP1B1, KAT2B, RTN2, KYNU,
SNAI2, HTRA1, ALOX5AP, STK26, ZIC1, LEF1, SERPINB2, CXCL1, AKR1C1, WASL, FABP5, TIMM22, CRYAB, EGR1, BASP1, CTSK, TSPAN7, FXYD3, GPM6B, NAV3, MMP1, ADAMTS1, BEX4, ABCC4, H2AC6,
GRIA2, LCN2, DDIT3, CDKN1A, CFB, PLAT, H1-2, NEFH, MAF, GALC, TM4SF1, MAMLD1, CXCL10, NEAT1, RSAD2, PALLD, TGFBR3, DNAJB2, CXCL5, BIRC3, DDX60, IFI6, PXDC1, PRAME, IRF9,
BAMBI, ISG15, MPPED2, SERPINE2, GCLC, PDLIM4, MIR22HG, OAS2, KHNYN, ADARB1, CPA3, MMP10, ALOX5, ABCA5, CHN2, SELENBP1, BLVRB, RAB9A, HDAC9, ENDOD1, SSX1, JUNB, FLRT3, ITK, MAFF,
JCHAIN, LTF, SCG5, RRAS, RORA, ADAMDEC1, SQSTM1, COG5, S100A9, SAT1, PPP1R15A, TGFBI, GADD45A, STAM, SGCE, PSMD10, FKBP11, SLC7A8, NEU1, HPGDS, AHR, LPXN, AGR2, BPGM, XAF1,
TNC, TCN1, COLEC12, RABAC1, BTG3, STC2, GOLT1B, ELL2, S100A14, HERC6, PERP, WNT5A, GPER1, BTG1, H2BC12, SPART, TRIM29, LCK, DNAJC12, STK10, NELL2, FBLN1, SMURF1, FAM117A, PARP12,
SLC7A7, CPB1, TRIB2, IL6, ATF4, MCUR1, SLC3A2, PCOLCE2, AHNAK2, ATG4A, LPAR6, IFI35, GPC4, TPBG, KRT19, PJA1, WDR7, TPSAB1, PTP4A1, VAMP1, SCGB1D2, NRCAM, RND3, DST, STK17A,
FEZ1, NAMPT, ENPP4, ARL4A, CCR7, RHOC, RELB, SLC4A4, SLC44A4, CYB5R1, SAMSN1, KLF5, MLLT11, TPCN1, ATP6V1E1, CCN3, CXCL3, MAN1C1, EPB41L3, MOSPD1, CAPRIN2, RASGRP1, NIBAN1, SLC1A3, CTSD,
MVP, MEIS1, CD83, LYPD3, XYLT1, SCARB2, TRIB1, LGALS8, CCNA1, ZNF394, RGCC, LYST, IRF6, DUSP5, LARP6, COMMD3, HMGCS2, PIR, CD69, CXCL2, FOSL2, ETNK1, H2BC5, MMP19, RALA,
IL2RG, JARID2, NMRK1, INPP4B, NECAP1, PON2, SORT1, KLF9, SFN, SST, AMDHD2, HOXC10, GALNT7, C1GALT1, QPCT, GARS1, IRF7, TYMP, ELF4, CCL4, LGALS3, MINK1, ATF7IP, IFRD1
